Silenced gene: SYNDIG1L
Species: Homo sapiens
Database: CM4AI KOLF21J CRISPRi Gene Perturbation Atlas, Harmonizome

Up-regulated genes (215):
AADACL3, ADAM17, ADPRHL1, AGAP2, AGXT2, ALDH4A1, ALKAL1, ALOX15, ALOXE3, ANGPTL5, ANKRD33, AOC1, APOBEC3F, APOL6, APPL1, ART1, ART3, ATOH8, BGN, BRICD5, BRPF3, C11orf87, C20orf144, C20orf204, C7orf33,
C8G, CA14, CASQ1, CASTOR1, CCDC152, CCER2, CCL3L3, CDH5, CETP, CFAP58, CHAF1A, CRYBA1, CSPG4, CST11, DDN, DDO, DDX43, DKK2, DMTN, DOCK9, DRC1, EFCAB3, EGFL6, ENC1, ENTPD2,
EPHX4, EXTL1, FAM229A, FAM3D, FARSA, FBLL1, FBXO31, FGF4, FMO2, FMR1NB, FNDC1, FNDC8, FOXC2, FXYD2, GAGE10, GDA, GNAT3, GNMT, GPR149, GPR55, GSTM5, GSTO2, GSTT4, H3-7, HCRT,
HLA-DPA1, HLF, IFI27, IFT70B, IL1A, IL4I1, IQCJ, IQCN, IRAG2, IRX1, ISL2, ITGAM, KCNJ4, KCNK4, KLK8, KRT20, LAIR1, LEMD3, LGSN, LHX2, LOC122526780, LOC124901449, LRTM3, LY96, LYL1,
LYVE1, MAB21L1, MAGED4B, MANSC4, MAP3K19, MAPK8IP2, MED17, MFAP5, MGAM, MGST3, MMP12, MMP28, MROH5, MSL3, MUC20, MUSTN1, MYD88, MYO7A, NCBP2, NPB, NPIPA6, NPIPB8, NPY2R, NSUN7, NTSR2,
OR10A2, OR10A3, OR2AG1, OR6B1, P2RY8, PCDH8, PCDHA7, PFN4, PKD1L1, PLA1A, PLA2G4D, PLEKHA6, PLEKHA8, POSTN, POTEF, PPP1R27, PRDM7, PROM2, PTGER1, PTPN22, RAG2, RBBP8NL, RBM25, RGCC, RHAG,
RIBC1, SCARA5, SCPPPQ1, SCT, SERPINA10, SERPINA12, SERPINB3, SHISA4, SIRT3, SLC25A17, SLC25A34, SLC30A10, SLC61A1, SLX1B, SMCO3, SMIM40, SNX31, SP140, SP7, SPATS1, SPG21, SPINK13, SPMIP10, SRGN, SRSF3,
STRC, STX11, SYT15B, SYTL4, TAS1R1, TBX22, TBXA2R, TCEA3, TEKT1, TFEB, TGM6, TKTL1, TMEM176A, TMEM176B, TMEM82, TMEM86A, TMPRSS15, TNFRSF13B, TNFRSF18, TP63, TRADD, TRRAP, TSHZ1, TUBA3D, TYW1B,
UGDH, UGT1A6, VWC2L, XPNPEP2, XRCC2, ZBTB42, ZBTB47, ZBTB6, ZC3H7B, ZFHX2, ZFP3, ZFP57, ZNF385D, ZNF527, ZNF98
